Organism: Homo sapiens
Source: Enrichr library Sciplex Drug Perturbation Signatures 2025
Set type: genes differentially expressed after treatment with a drug or compound
Resource: https://jaspar.elixir.no/

Up-regulated or higher (498):
CALCR, CD151, ZNF710, RNFT1, FUT9, TFAP2C, COX6C, RNF19A, PPM1E, DNAJC3, FN1, USP9X, TYW1, AGR3, IRS1, EDN1, EFNA5, JAZF1, NAALADL2, SEZ6L2, GFRA1, SNX29, SREBF2, GPALPP1, SEMA3C,
QPRT, ULK1, HMCN1, PLIN3, SAMD9, MPP2, TMEM64, WDPCP, BCORL1, KPNA7, VCL, LRCH1, EFR3A, CCNL1, PCNX1, S100A10, ZNF429, SPTSSB, TMEM192, RDX, PLPP2, CRABP2, NT5C2, RPS18, LRSAM1,
HERC6, CREB3L4, CAV1, ZNF562, TUBD1, GLRA3, PIP5K1A, MGLL, CRY1, SKIL, TMEM9, DUSP4, CLHC1, DUSP16, IBTK, FHIP1A, CEP170, MLPH, ZNF280C, CYB5B, FRA10AC1, SLC27A4, ENTPD2, CLU, INSR,
SRBD1, JTB, DBNDD1, FAM13B, EMP2, HLA-B, KRT81, RERE, TRIM56, S100A11, THBS1, MCC, MUC16, TNFRSF10B, RMND5B, NIPAL3, MPG, INPP4B, MYB, CNDP2, CSRP1, SLC10A7, BACE2, ELF3, LOC102724023,
TSPAN12, HSH2D, EMB, MECOM, ABCA12, CERS4, PRKAB2, COG5, SLC6A14, PDLIM5, TRAFD1, KRT13, KRT19, RAB10, WWOX, KRT18, FOXP1, TET2, DIAPH2, KLF5, FOSB, TTC7A, KLHL5, DNMBP, ZNF43,
DFFA, PTGR1, PARP14, THADA, DST, MACC1, TIMP3, CALR, AOPEP, N4BP2L2, ACADVL, YBX3, SAMD12, BBS9, VMP1, SRSF11, KIF27, PTK2, RNF121, DSCAM, TNFRSF11B, ATIC, CNNM4, COL4A5, CHCHD2,
NFIA, GAA, LURAP1L, DNAAF9, EPN2, RAD51B, JUN, TRAM1, THRB, ARL8A, PRKAG2, SYT1, TFF3, ANP32A, REV1, PRMT1, HCFC1R1, DSG2, H4C8, ARHGAP12, PTPRS, DSTN, CUX1, PGR, ATF7IP,
TECPR2, XBP1, EGR1, TFF1, SLC1A2, IGSF1, DPEP2, ITPKC, XYLT1, TM9SF4, HACL2, SULF1, LMTK3, WEE1, ADGRV1, NALF1, MYH14, MYADM, CDH15, EGLN3, LPP, WDR26, PARD6B, MBNL2, ARPC5,
RAB31, RFX1, TPM4, DDX60, PHF21B, MAGED1, PRSS23, EEF1A2, KPNA6, NEMF, AGR2, WDR44, TTBK2, PPP3CB, ACAD10, RPS10, ATRNL1, IPO9, ITPRID2, UBL4A, COL12A1, KLF6, MSI2, BBX, CTTNBP2NL,
KDM5B, RBM33, NCOA3, ZKSCAN1, TASP1, JUP, OSBPL9, PNKD, MAP4, MUC5B, LRP1B, TGFB1, YWHAZ, ZFYVE27, HDAC8, IGFBP4, PAWR, S100A14, BABAM2, TANC2, ERBB4, VPS45, MMAB, TIMP1, SUGP1,
NBEAL2, BAZ2B, UBE2E2, TANK, DSPP, ZDHHC21, COBLL1, CHCHD10, MAP3K13, STX16, NR4A1, ST8SIA6, GTF2IRD1, ZNFX1, PPP1R9A, MAP2K5, LAPTM4A, FRAS1, TACSTD2, SCMH1, UEVLD, DARS2, GIPC1, SYT12, B4GALT1,
IER2, NOVA1, COX7C, COX8A, NOTCH3, DIPK2A, ERRFI1, GPRC5A, LITAF, NAV1, TPM1, MFGE8, GALNT6, TMC4, ARIH1, ZNRF1, BCAS1, NRIP1, FASTKD1, RHOC, SMIM14, ABHD2, HSD17B12, WWTR1, PPM1K,
BST2, GAB2, COL4A6, FBXW7, FARS2, ANK3, BRAF, PACS1, PTPRK, ZMYND8, RAB11FIP1, SIL1, SLC38A9, TPD52, CWC27, TLE1, STC2, MAP3K1, CAND1, BCAS3, ZNF496, CERCAM, N4BP3, CC2D1A, HOOK2,
ABAT, STAT6, NBPF15, EPS15, TGFB2, RHPN2, KRT8, CTSD, SEC63, PTPN13, ITGB1, TCF12, KIAA1328, VPS8, XKR6, KYNU, EXOC4, KIAA1217, UBL3, POGZ, NECAB1, SERPINA3, CNNM2, TSLIG1, ADGRG6,
RGS12, SLC6A6, LAD1, SUPT3H, RIMS2, SLC38A2, BRWD1, MARK3, FHIT, SERINC5, ACSF2, PALLD, ZNF217, ZNF516, MBD5, EXTL3, PITPNA, SAMD4A, HELZ2, MUC1, CKB, TMSB10, MICU1, HLA-A, LMNB2,
SYT17, ARID5B, TTC23, EP400, SCPEP1, SSH2, MUSK, LDB2, IMMP2L, IGF1R, SLC39A6, PAIP2, MYO1B, GDPD1, CLNS1A, ARPC1B, ENAH, LGALS3BP, MKNK1, SACK1B, DCLK1, DRAM1, KRT80, ARHGEF3, SEPHS1,
ZBTB20, BCAM, NCAM2, ARHGAP5, DCTN2, SLC4A7, CKAP4, UBAC2, SLC25A24, SCD, RNF24, ACTN4, TMEM94, GSN, SUFU, RNF213, SOX4, TBL1XR1, ZFC3H1, AFF1, PCBP2, TUBA1A, MYH9, MAN2C1, MDK,
GREB1, CD44, PLD3, TET1, SYT7, UQCRH, SGCG, FLNA, PMS1, BASP1, LIMA1, SP100, AREG, ZFHX2, TEX14, MAP3K20, TNFRSF12A, PKN1, MXD1, SEMA3B, MAML2, CYP24A1, FXYD3, UGDH, MAPK10,
CD9, RIGI, ZFP90, PTPN3, NRCAM, NHS, STAT1, PCED1B, RORA, RAB3GAP1, TSC22D2, ZNF75A, SLC16A6, AIG1, LGALS1, RABAC1, GART, RUNX1, TMEM132A, CEP89, BMP5, SLC25A25, WLS, EIF4G3, NCOA7,
SLC4A10, DMKN, ATG7, CGN, TM7SF3, ZNF730, LGALS3, IDH2, HIF1A, IRF3, POTEF, RTN4, ORAI2, MDM2, KIAA0513, NME7, AUTS2, IGFBP5, NOCT, MIB1, BRWD3, SUMF1, ADAMTS19

Down-regulated or lower (500):
ABCC5, ACAP2, ADARB1, ADCY1, ADI1, ADRM1, AFF4, AGAP1, AGO2, AKAP13, AKAP8L, AKAP9, ALCAM, ANAPC5, ANKIB1, ANKRD11, ANKRD17, ANKS1B, APPBP2, APRT, ARFGEF1, ARFGEF2, ARHGAP24, ARID1B, ARID4A,
ARID4B, ARRDC1, ASAP1, ASAP2, ASH1L, ASPM, ATAD2, ATAD2B, ATL3, ATOSA, ATP2A2, ATP2B1, ATP5F1B, ATP8B1, ATP9A, ATXN1, ATXN2, BAZ1A, BAZ1B, BCL2, BCL9L, BDP1, BIRC6, BPTF, BRCA2,
BRCC3, BRD4, BRI3BP, BRIP1, BSG, BTBD7, BUB1, CA12, CA8, CADM1, CAMKMT, CAPN7, CAPNS1, CAPZB, CBX5, CCAR1, CCND1, CCNI, CCNK, CCSER1, CDC14A, CELSR2, CENPB, CENPE, CENPF,
CENPP, CEP350, CHCHD3, CHD6, CHLSN, CHURC1, CKAP5, CLASP2, CLPTM1, CNPY3, COMMD10, COPE, CREBBP, CSDE1, CSE1L, CSNK2A2, CST3, CTNND2, CUL3, CXXC5, CYB561, CYBA, CYP20A1, CYRIB, DCAF7,
DCDC2, DCPH1, DDHD1, DDX56, DDX6, DENND1A, DENND1B, DGKH, DIDO1, DNAJC1, DNAJC5, DNASE2, DNM2, DOCK1, DSTYK, DYNC1H1, EEF2, EIF3B, EIF4B, EIF4G1, EIF5, ELAPOR1, ELP2, ENO1, ENOSF1,
ENSA, EPC1, ERBB3, ERCC6L2, ERGIC1, ESR1, EVL, FAF1, FAF2, FAM222B, FANCA, FANCI, FBXL17, FBXO11, FGF13, FLNB, FMN1, FNBP4, FOXK1, FREM2, FRMD5, FRYL, FUT8, FZR1, GALNT10,
GALNT11, GAPDH, GAPVD1, GCN1, GDI2, GLG1, GMDS, GNA12, GNAQ, GNPDA1, GOLGA2, GOLGA4, GOLGB1, GPBP1, GPC6, GPHN, GPR107, GRB2, GSK3B, GSPT1, GTF2I, GTF3C1, H1-10, H3-3B, HEATR6,
HECTD1, HELZ, HM13, HNRNPAB, HP1BP3, HS3ST3A1, HS6ST3, HSP90AA1, HSPA9, IARS1, IQANK1, IQGAP1, ITPR2, IVD, JMJD1C, KANSL1, KAT6B, KCTD3, KDELR2, KIAA0319L, KIAA1958, KIF13A, KMT2A, KMT5B, KPNB1,
LARGE1, LARP1, LCOR, LCORL, LDLRAD4, LIMS1, LLGL2, LMX1B, LOC112694756, LPCAT1, LRBA, LRIF1, LRRC58, LRRFIP1, MACF1, MACROD2, MACROH2A1, MAML3, MAP2K4, MAP3K3, MAP4K3, MAPKAP1, MARCHF7, MAST2, MAVS,
MBD4, MBTPS1, MCCC2, MED13, MED13L, MKI67, MROH1, MRPL13, MRTFB, MTCL2, MYBL1, MYO5C, MZT2B, NAP1L1, NCKAP1, NCOA1, NCOA2, NCOR1, NCOR2, NEBL, NECTIN2, NEO1, NFAT5, NFATC2, NFATC3,
NHSL1, NIPAL2, NIPBL, NOC2L, NOP58, NPAS3, NPDC1, NPLOC4, NR2F2, NRG3, NRP1, NSD2, NT5C3A, NUCKS1, NUP153, NUP160, NXNL2, OLA1, OXR1, P4HA1, P4HB, PA2G4, PABPC1, PARD3, PATJ,
PBRM1, PBX1, PCNT, PCSK6, PCYOX1, PDPR, PDS5A, PDXDC1, PDZRN3, PHACTR2, PHACTR4, PIK3CB, PIK3R1, PITPNC1, PKN2, PLCB1, PLEC, PLEKHA5, PLXDC2, PMEPA1, POLR1A, PPDPF, PPIB, PPM1D, PPM1G,
PPM1H, PPP1CA, PPP3CA, PPP4R3A, PPP6R3, PRC1, PREX1, PRKAR2A, PRKDC, PRPF3, PRPF6, PRPF8, PRR11, PRRC2B, PRRC2C, PSMD6, PTBP3, PTGES3, PTPRA, PTPRG, PUM2, PUS7, QTMAN, RAB11FIP3, RAB14,
RAB22A, RAB6A, RABEP1, RAD51C, RAD9A, RALY, RANBP9, RBM15, RBM39, RBM4, RC3H2, REEP5, REST, RET, REV3L, RGS3, RNASE1, RNF115, RNF216, ROCK2, RPL10A, RPL11, RPL14, RPL15, RPL28,
RPL30, RPL32, RPL37A, RPL7A, RPRD2, RPS11, RPS15, RPS17, RPS19, RPS29, RPS6KB1, RPS8, RPS9, RRP1B, RRP36, RSL1D1, RSL24D1, SACK1H, SAP130, SAPCD2, SBNO1, SCUBE2, SDC4, SDK1, SEC16A,
SELENOI, SENP6, SEPTIN6, SERF2, SET, SETD5, SETX, SF3B3, SH3BP5, SIDT1, SIN3A, SIPA1L1, SIPA1L3, SKP1, SLC12A2, SLC25A1, SLC38A1, SLC6A4, SLTM, SMARCC1, SMC4, SMCHD1, SMG1, SMG5, SMIM44,
SMURF1, SMYD3, SND1, SNRPB, SNTB2, SOS1, SPAG9, SPG7, SPOP, SPPL2A, SPTLC2, SQSTM1, SRGAP1, SRPK2, SRRM1, SRRM2, SRSF4, ST3GAL1, STARD13, STAU1, STK24, SUCLG2, SULF2, SUPT16H, SVIL,
SYCP2, SYNE2, SYNGR2, SYTL2, TAF1, TAF7, TAOK3, TAPBP, TASOR2, TATDN1, TBC1D5, TCERG1, TCF20, TFRC, THSD4, TM7SF2, TMBIM6, TMEM120B, TMEM87A, TMOD3, TMTC2, TNPO2, TNPO3, TNRC18, TNRC6C,
TOP1, TOP2A, TOP2B, TRAPPC9, TRIM24, TRIM28, TRIM33, TRIM37, TRIP12, TRPM7, TRRAP, TSEN2, TTC3, TUBA1B, TUBB, TUBB4B, UBAP2, UBE2J2, UBE2L3, UBE2V2, UBE3C, UBR2, UBR3, UBTF, USP32,
USP34, UVRAG, VCP, VGLL4, VKORC1L1, VPS13B, VPS53, VPS72, WDR45, WDR70, XPO1, XPO4, XPR1, XRCC6, YLPM1, YWHAB, YWHAE, YY1, ZBTB1, ZDHHC20, ZFHX3, ZMYND11, ZNF292, ZNF652, ZXDC

Set: MCF7 GIVINOSTAT 10NM 24H
